Mycn Knock-Down Dna-Repair Deficiency GSE120858 1
Homo sapiens, Enrichr library RNAseq Automatic GEO Signatures Human

Study: GSE120858
Set type: genes differentially expressed between conditions of a GEO RNA-seq study

Up-regulated or higher (250):
ABCG4 ACACB ACTC1 AGGF1P2 AHNAK2 AKAP4 ALCAM ALDH1A3 ANGPTL4 ANKRD1 ANO3 ANTXR2 APH1B APOBEC3B AQP2 AQP6 ARMC9 ARMCX2 ASB2 ATF3 ATOSB ATP2A3 B3GALT4 B3GNT8 B3GNT9
BAALC BDKRB2 BOK BTBD19 C14orf132 C4B C7 CACNB3 CAMK2A CAMSAP3 CAPN1 CAPN5 CD68 CDS2 CELF3 CELF6 CHRM1 CLDN4 CLIC3 CLIP3 CNN1 CNN2 COL1A1 COL6A3 CPT1A
CRAT CRH DDAH2 DES DKK3 DNAAF9 DNALI1 DRC1 DUSP18 DUSP8 EDEM1 EGR1 EHBP1L1 EMP3 ENTPD3 EPPK1 F10 FAM124B FAT2 FAXDC2 FBLIM1 FCHSD1 FKBP1B FMNL1 FNDC11
FNDC5 FZD5 GAB2 GDPD5 GJD2 GPR137C GPR50 GUCA1A H2AC6 H2BC21 H3C6 H4C8 HCN2 HEATR5A HELZ2 HGSNAT HSD3B7 HSPB1 HTR2B IFI35 IGHA1 IGHG1 IGLON5 INSRR IQCN
IQGAP3 IRF9 ISLR2 JUP KCND1 KCNG4 KCTD21 KIF5A KLF2 LAMB2 LASP1 LFNG LPAR5 LRRC4C LTK MAGED2 MAGED4 MAGED4B MAOA MARCHF2 MATN2 MFSD6 MICOS10-NBL1 MIGA1 MINDY2
MMP15 MMP24OS MOSPD3 MYADM MYC MYEOV MYH15 MYH9 NACAD NFE2 NIPSNAP3A NPBWR2 NPR2 NPTXR NRBP2 NT5E NTNG1 NYAP1 NYNRIN OLFML3 OPTN OTOF PALM PCDH12 PCDHA1
PCDHA8 PCDHA9 PCDHAC1 PCDHB15 PCDHB7 PCDHGB5 PDCD1 PGM2L1 PGPEP1 PIRT PLEKHA2 PLEKHG2 PLPP4 PLXNA2 PLXNA3 PNPLA8 POPDC2 PPP2R5B PRLHR PROKR1 PRPH PRSS8 PTGIR PTPRH RAB3D
RAC2 RALGPS1 RASD1 RGS8 RP13-395E19.2 RRAS S100A10 S100A16 S100A3 S1PR2 SCUBE1 SDC3 SERINC2 SERPINB8 SFXN5 SH2B3 SH3BP4 SH3TC2 SLC18A1 SLC18A2 SLC18A3 SLC25A24 SLC2A3 SLC35D2 SLC36A1
SLC66A3 SLC6A19 SLC6A2 SLC8A2 SMIM14 SMIM18 SMPD1 SNCG SNN SPDYE10 SPRED3 SSH3 STAT2 SUSD1 SYNGR3 SYT11 TDRD7 TECPR2 TENM4 TGFB1 TGFB1I1 TGM2 THSD4 TIMP2 TMBIM1
TMEM121B TMEM151B TP53INP1 TP53INP2 TP53TG3C TP53TG3D TP53TG3F TRIM36 TRPM4 TSPAN8 UPB1 USH2A VSIR VSTM2L VTN VWA7 WBP1L WDR47 YPEL5 ZBTB4 ZNF135 ZNF467 ZSWIM4 ZSWIM8 ZYX

Down-regulated or lower (250):
ACSL4, ADGRA3, ADIPOR1, ADM5, AFMID, AGPAT3, AK2, AK4, AKAP1, ALDH18A1, ALDH5A1, ALG3, AOX1, APLN, ARHGAP19, ARL9, ATIC, ATP2B2, BCL6B, BCL7A, BLOC1S5-TXNDC5, BOD1, BTN1A1, BZW1, C1QBP,
CACYBP, CAD, CALML4, CBLN1, CBX6, CCDC86, CCDC88C, CD247, CD55, CDC25A, CDC6, CDCA7L, CH17-64J14.4, CHEK2, CLNS1A, CMSS1, CNNM1, COQ8A, COTL1, CRACD, DCAF4, DCTPP1, DDN, DDX47, DENR,
DGUOK, DHX33, DHX37, DIMT1, DKC1, DNAAF5, DNAJC12, E2F5, EBNA1BP2, EEF1E1, EIF2B3, EIF4EBP1, EIF4EBP3, EIF5B, EMC2, ENOPH1, ENTR1, ESF1, FAM117A, FAM216A, FBL, FXN, GALNTL6, GAR1, GCSH,
GCSHP5, GEMIN4, GEMIN5, GFOD1, GNL3, GPD1, GRPEL1, HK2, HMGA1, HMGN5, HOXC8, HOXD10, HOXD13, HRH3, HSD11B2, HSP90AB1, HSPD1, IGDCC3, IL12A, IL17D, IMPA2, IPO4, ITPRIPL1, KAT2A, KCNG1,
KCTD15, KDSR, KLF15, L3HYPDH, LINC02693, LNP1, LPAR3, LPCAT1, LRFN1, LTA4H, MARS2, MAT2B, MDN1, MIS18BP1, MLKL, MPHOSPH6, MRTO4, MT1X, MT2A, MTARC1, MTHFD1L, MTHFD2, MXI1, MYB, MYBBP1A,
NAF1, NALF2, NASP, NAT10, NCR3LG1, NDUFAF2, NEFH, NETO2, NF2, NOB1, NOL10, NOLC1, NOP14, NOP16, NOP2, NOP56, NPM1, NRARP, NRG2, NT5DC3, NUCLEOLIN, NUDT11, NUP54, ODC1, PA2G4,
PACSIN3, PAK1IP1, PARP16, PCGF6, PCNA, PCOLCE2, PDE4A, PDZRN3, PFAS, PHF10, PHKA1, PIGW, PINX1, PLCB2, PLD6, PNO1, POLR1B, POLR1E, POLR1G, PPARGC1B, PPIF, PPRC1, PPTC7, PRNP, PRPS1,
PSAT1, PSMG1, PTDSS1, PTMA, PUM3, PUS7, QTRT2, RAB29, RABEPK, RABGGTB, RANBP1, RASL10B, RASSF5, RCL1, RDH10, RGS10, RIN2, RPIA, RRP12, RRP1B, RRS1, SCARB1, SCFD2, SCLY, SCRT2,
SEMA3E, SERINC5, SH2D5, SIAH2, SIX3, SLBP, SLC16A1, SLC16A14, SLC16A9, SLC19A2, SLC23A2, SLC35F2, SLC45A3, SLC71A2, SLC7A5, SLC7A6, SLC9B2, SMN1, SNRPF, SRM, SSRP1, STC2, STK40, SUPV3L1, TAF4B,
TCOF1, TERT, TFAP4, TFB2M, TFRC, TGIF2, TOP1MT, TRAF3, TRAP1, TRIR, TSR1, TTYH2, TXNDC12, UBE2E1, UBE2L3, UCK2, URB1, URB2, USP2, UTP14A, UXS1, WDR3, XPO5, ZNF296, ZNRF3
